# MSL1

Organism: Homo sapiens
Source: CM4AI KOLF21J CRISPRi Gene Perturbation Atlas, Harmonizome

Up-regulated genes (243):
ABHD1, ACSM4, ACTA1, ADGRF5, ADGRG4, AGT, AK4, ALOX15, AMER3, AMPD1, ANGPTL5, ANKRD18A, ANKRD2, ANKRD30B, ANKRD55, ANTKMT, ARHGAP20, ASCL5, ASH2L, ATOH8, ATR, BANF2, BICDL1, BPIFC, C1orf146,
C1QTNF8, C7orf57, CA1, CACNA2D4, CALCA, CALN1, CARD9, CARMIL3, CCDC198, CCDC3, CCDC42, CD48, CD6, CD68, CD80, CD8A, CDCA3, CDHR5, CDYL2, CEND1, CEPT1, CFAP61, CHRFAM7A, CIB3, CLCA1,
CNTFR, COL15A1, COPZ2, CORO1C, COXFA4L3, CRB1, CRYBA1, CTAGE15, CYB5B, CYP2C19, CYP7A1, CYSLTR1, DAW1, DBX2, DCLK3, DDC, DMAC2L, DNAH10, DUSP16, DUSP29, DZIP3, EIF4G2, EPB42, EPCIP, FAM151A,
FAM186B, FBXO40, FCF1, FCN3, FGD2, FGF10, FKBP1C, FMO2, FNDC8, GABRR3, GALNTL5, GARIN1A, GBP6, GBX2, GCSAML, GJA9, GLT6D1, GNRH2, GOLGA5, GOLGA8O, GPR141, GPR50, GPRC6A, GRIP1, GSTT4,
GTF2A1L, H2BC1, H2BC15, HCCS, HDAC8, HLA-DPA1, HLTF, HMX3, HNRNPAB, HTR1B, HTR3B, IFNK, IGHMBP2, IL9R, INSRR, IRAG1, ISLR2, ITFG1, KAZALD1, KCNH2, KCNS2, KHDC3L, KIF5B, KRT39, L3MBTL4,
LACTBL1, LDHC, LONRF2, LOXL4, LRRC24, LRRC37A2, LRRC43, LRRN4CL, LYPD5, MAB21L1, MAGED4B, MAP3K7CL, MIDEAS, MMP13, MNX1, MOB1B, MUC19, MUC20, MUS81, MYBPHL, MYH13, MYMK, NAT16, NLRP9, NSG2,
NTAQ1, NWD1, OCM2, OIT3, OPN5, OR51A7, OR56A4, OR7D2, OTP, P2RX7, PABPC1L2B, PACRGL, PAIP2B, PCDH8, PCDHGA12, PCDHGA6, PENK, PIK3C2G, PIM1, PLAAT2, PNOC, POLM, PPP1R27, PRB4, PRDM14,
PTGS1, PWWP2A, RBBP9, RBM24, RGPD3, RLBP1, RNLS, RP1, RPL3L, SCD, SCD5, SCG2, SCN2B, SCN3A, SEPTIN10, SERINC4, SFTA2, SGCA, SIAH3, SLC22A14, SLC2A7, SLC5A1, SMCO1, SPDYE9, SPINK14,
SPIRE1, STAR, STEAP4, STXBP6, SULT2A1, TBX1, TBX10, TBX22, TCN2, TDRD6, TERB2, TEX19, TFEC, TG, TGM1, TGM6, THSD1, TIMELESS, TLE6, TLR1, TMC3, TMEM126A, TMEM139, TMEM156, TMEM176A,
TMEM255A, TMPRSS15, TNFSF15, TPR, TRPV6, TSPAN1, TVP23B, TYRP1, UBE2L5, UROC1, VAMP5, VTCN1, WFDC11, ZDHHC2, ZNF317, ZNF358, ZNF397, ZNF683
